Experiment: ZNF589 SIRNA T47D HUMAN GSE79586 RNASEQ UP
Species: Homo sapiens
Database: ChEA3 benchmark signatures
Content: genes that go up after a single transcription factor is knocked out, knocked down or overexpressed (GEO study)

Genes (262):
ABCC11, ACTB, ACTG1, ACTR1A, ADD1, AGR2, AHCY, ALDOA, AMFR, ANKRD52, ANXA2, AP2B1, AP2M1, API5, ARFGEF1, ARHGAP35, ARHGDIA, ATIC, ATP5F1B, AVL9, BAG6, BCL2L1, BLTP2, BSG, CANT1,
CANX, CAPRIN1, CCDC6, CCNI, CCT3, CCT5, CCT7, CCT8, CDK16, CDV3, CFL1, CGN, CHD7, CLIP1, CLTC, CLUH, CNN2, CNOT12, COL12A1, CORO1B, COX4I1, CSDE1, CTNND1, CTTN, DCAF6,
DCAF7, DCAF8, DDAH1, DDB1, DDX21, DLG5, DSP, DUSP3, DYNC1H1, EEF1A1, EEF1D, EEF1G, EEF2, EEIG1, EFTUD2, EHD1, EIF3B, EIF3C, EIF3I, EIF4A2, EIF4B, EIF4G1, EIF4G2, ENAH, ERBB3,
ESRP1, ESRP2, FAM120A, FAU, FBRS, FKBP4, FLNB, FMN1, FOXA1, FTH1, FZR1, G6PD, GALNT18, GAPDH, GBF1, GCN1, GNPNAT1, GOLM1, GREB1, GSE1, GTF3C1, GTPBP4, H1-0, HDLBP, HNRNPC,
HNRNPF, HNRNPU, HSP90AA1, HSP90AB1, HSPA9, HSPD1, HUWE1, INTS1, ITPK1, JAK1, JPT1, JUP, KDM1B, KDM2A, KDM5B, KIF13A, KIF1C, KPNB1, KRT19, LAMP1, LIN28A, LMLN, LRRN3, LY6E, MAPK13,
MAPK1IP1L, MAPRE1, MAT2A, MBTPS1, MDH2, MED13L, MINK1, MORF4L1, MRFAP1, MUC1, MYH9, MYO1E, MYOF, NACA, NCOA4, NF1, NFIC, NHERF1, NHSL3, NPEPPS, NQO1, NRBP1, NRIP1, OGDH, OSGIN1,
PABPC1, PAPOLA, PBX1, PCBP2, PDCD4, PDCD6IP, PEX6, PGR, PKM, PLEC, PREX1, PRKAR1A, PRPF6, PRPF8, PRRC2A, PRRC2B, PRRC2C, PSMD11, PSMD2, PTP4A2, RAB11FIP1, RACK1, RMRP, RNF10, RNF40,
RPL10A, RPL11, RPL12, RPL13A, RPL14, RPL15, RPL17, RPL18, RPL18A, RPL19, RPL23A, RPL26, RPL27, RPL27A, RPL28, RPL29, RPL3, RPL32, RPL35, RPL35A, RPL37, RPL38, RPL4, RPL6, RPL7,
RPL7A, RPL8, RPLP0, RPLP1, RPS10, RPS14, RPS16, RPS17, RPS18, RPS2, RPS23, RPS24, RPS26, RPS3, RPS5, RPS6, RPS7, RRP12, RTN4, SEC16A, SEPTIN9, SETD5, SF3B4, SLC25A3, SLC25A6,
SLC40A1, SLC7A5, SMARCD2, SNRNP200, SON, SPDEF, SPTAN1, SPTBN2, SQSTM1, SRPRA, SRRM2, STIP1, SUDS3, SUPT6H, SYNGR2, TCP1, TNRC6A, TP53I3, TPT1, TRIP12, TWF1, U2AF2, UBA1, UBB, UBC,
UBE2V1, USP9X, UTRN, VDAC1, VPS33A, XBP1P1, YWHAG, YWHAZ, ZDHHC5, ZDHHC7, ZFYVE26, ZMIZ1
